# Selinexor _A498

Organism: Homo sapiens
Source: Harmonizome dataset Tahoe Therapeutics Tahoe 100M Perturbation Atlas
Set type: drug perturbation
Association: gene-drug perturbation associations by differential expression of gene following drug perturbation
Measurement: gene expression by RNA-seq

Selinexor perturbation in A498 cell line (Tahoe Therapeutics)

Increased expression (100):
FRMD4A, PCLO, IGFBP3, VIM, HSP90B1, RND3, PLOD2, CA12, GOLGB1, EXT1, SCD, NDRG1, CP, IFI44L, MYADM, RABGEF1, VMP1, PLIN2, XPO1, P4HB, TXNRD1, STAT3, ABL2, GPC5, HM13,
SEC31A, HDAC9, AKAP9, MBNL2, KCNMA1, TPM4, OPTN, CALR, APOL1, SEPTIN9, PDIA3, FAM114A1, TMED2, LYST, MYOF, FTH1, LDHA, ANXA2, NFATC2, RNF213, EIF2AK2, DOCK5, SLC39A11, SMYD3, STAT1,
PDIA6, ZCCHC7, FNIP1, SPTY2D1, FOS, HLA-E, ZBTB20, ATF3, BPTF, NFE2L1, LHFPL2, EHBP1, SP100, MCL1, ANXA4, CD44, EGR1, ACBD3, SKAP2, MLF1, ESYT2, ARRDC3, TTC3, TPM3, PDE4D,
IFITM1, BLZF1, PCBP3, NBEAL1, ANO10, SPTBN1, UMAD1, FAM13A, UBC, CDCP1, IGFN1, PGM3, STK32A, UBAP2, FOSB, LOXL2, CCNG2, CD68, RNF150, SEMA4A, BNIP3L, MYO1E, SLC16A4, KATNIP, PLSCR1

Decreased expression (100):
- CXCL8 (C-X-C motif chemokine ligand 8)
- ATP13A3 (ATPase 13A3)
- FTL (ferritin light chain)
- HNRNPA2B1 (heterogeneous nuclear ribonucleoprotein A2/B1)
- ASPH (aspartate beta-hydroxylase)
- CADM1 (cell adhesion molecule 1)
- PTBP3 (polypyrimidine tract binding protein 3)
- TMSB10 (thymosin beta 10)
- PRRC2C (proline rich coiled-coil 2C)
- CCL2 (C-C motif chemokine ligand 2)
- SPAG9 (sperm associated antigen 9)
- TRIO (trio Rho guanine nucleotide exchange factor)
- GPC6 (glypican 6)
- PTK2 (protein tyrosine kinase 2)
- NAP1L1 (nucleosome assembly protein 1 like 1)
- POTEF (POTE ankyrin domain family member F)
- QKI (QKI, KH domain containing RNA binding)
- TFPI (tissue factor pathway inhibitor)
- PALS2 (protein associated with LIN7 2, MAGUK p55 family member)
- ALCAM (activated leukocyte cell adhesion molecule)
- ANKRD33B (ankyrin repeat domain 33B)
- HNRNPU (heterogeneous nuclear ribonucleoprotein U)
- MARCHF6 (membrane associated ring-CH-type finger 6)
- MAP4K4 (mitogen-activated protein kinase kinase kinase kinase 4)
- GLS2 (glutaminase 2)
- USP3 (ubiquitin specific peptidase 3)
- NAMPT (nicotinamide phosphoribosyltransferase)
- LRRFIP2 (LRR binding FLII interacting protein 2)
- DYRK1A (dual specificity tyrosine phosphorylation regulated kinase 1A)
- OSBPL3 (oxysterol binding protein like 3)
- SERPINE1 (serpin family E member 1)
- TSHZ2 (teashirt zinc finger homeobox 2)
- ZFAND3 (zinc finger AN1-type containing 3)
- RBM39 (RNA binding motif protein 39)
- RICTOR (RPTOR independent companion of MTOR complex 2)
- ZFP36L1 (ZFP36 like 1 zinc finger CCCH-type)
- FMNL2 (formin like 2)
- KMT2C (lysine methyltransferase 2C)
- DHX9 (DExH-box helicase 9)
- G0S2 (G0/G1 switch 2)
- AKT3 (AKT serine/threonine kinase 3)
- CXCL3 (C-X-C motif chemokine ligand 3)
- RPL23 (ribosomal protein L23)
- CD70 (CD70 molecule)
- GDF15 (growth differentiation factor 15)
- PTPRJ (protein tyrosine phosphatase receptor type J)
- YWHAQ (tyrosine 3-monooxygenase/tryptophan 5-monooxygenase activation protein theta)
- LUC7L3 (LUC7 like 3 pre-mRNA splicing factor)
- CSF1 (colony stimulating factor 1)
- EPS8 (EGFR pathway substrate 8, signaling adaptor)
- SPARC (secreted protein acidic and cysteine rich)
- ANKRD11 (ankyrin repeat domain 11)
- RHEB (Ras homolog, mTORC1 binding)
- DENND4A (DENN domain containing 4A)
- CXCL2 (C-X-C motif chemokine ligand 2)
- TSC22D2 (TSC22 domain family member 2)
- EPB41L2 (erythrocyte membrane protein band 4.1 like 2)
- NRIP1 (nuclear receptor interacting protein 1)
- GARS1 (glycyl-tRNA synthetase 1)
- HLA-B (major histocompatibility complex, class I, B)
- DENND2B (DENN domain containing 2B)
- KMT2E (lysine methyltransferase 2E (inactive))
- SRPK2 (SRSF protein kinase 2)
- WAC (WW domain containing adaptor with coiled-coil)
- RPS24 (ribosomal protein S24)
- RAD21 (RAD21 cohesin complex component)
- ANKRD10 (ankyrin repeat domain 10)
- OLA1 (Obg like ATPase 1)
- ABTB2 (ankyrin repeat and BTB domain containing 2)
- TBL1XR1 (TBL1X/Y related 1)
- SMG7 (SMG7 nonsense mediated mRNA decay factor)
- ARHGAP26 (Rho GTPase activating protein 26)
- PTMA (prothymosin alpha)
- VCAM1 (vascular cell adhesion molecule 1)
- UGCG (UDP-glucose ceramide glucosyltransferase)
- JAK1 (Janus kinase 1)
- RALA (RAS like proto-oncogene A)
- TPT1 (tumor protein, translationally-controlled 1)
- UBE2G1 (ubiquitin conjugating enzyme E2 G1)
- ATP1B1 (ATPase Na+/K+ transporting subunit beta 1)
- KLF10 (KLF transcription factor 10)
- WDR43 (WD repeat domain 43)
- G3BP1 (G3BP stress granule assembly factor 1)
- MKLN1 (muskelin 1)
- RPS19 (ribosomal protein S19)
- DLG1 (discs large MAGUK scaffold protein 1)
- CNOT1 (CCR4-NOT transcription complex subunit 1)
- AZIN1 (antizyme inhibitor 1)
- MORF4L2 (mortality factor 4 like 2)
- PTPN12 (protein tyrosine phosphatase non-receptor type 12)
- NPEPPS (aminopeptidase puromycin sensitive)
- MARCKS (myristoylated alanine rich protein kinase C substrate)
- RPS6 (ribosomal protein S6)
- ICAM1 (intercellular adhesion molecule 1)
- MAP3K2 (mitogen-activated protein kinase kinase kinase 2)
- ECT2 (epithelial cell transforming 2)
- HSP90AA1 (heat shock protein 90 alpha family class A member 1)
- ABTB3 (ankyrin repeat and BTB domain containing 3)
- RPL35A (ribosomal protein L35a)
- CHD1 (chromodomain helicase DNA binding protein 1)
